Gene list: DDR1 knockdown 96h HT29
Species: Homo sapiens
Database: Enrichr library L1000 Kinase and GPCR Perturbations
Set type: genes differentially expressed after knockdown, knockout, mutation or overexpression of the named gene
Resource: https://clue.io/

Up-regulated or higher (300):
CEP162, MMP27, PIP5K1B, LOC400084, RBP3, PCDHB3, ARPP21, IRF2, ANKRD26, DYRK1B, CNOT4, IGHG1, GYPE, KRT35, GRIN1, ECE1, CCL27, SLC52A1, HLA-DRB6, XYLB, LGALS13, LYRM9, CLUL1, SLC5A5, KCNQ4,
RASSF8, LIM2, SPEF1, ZER1, GCGR, HEMK1, ARMCX4, MRPL20, NEU2, NR2F6, SKIC2, TTC39A, CHRNB1, LOC257152, KCNK7, TF, JAK3, OR3A1, BAP1, DLG4, ECH1, KIDINS220, FCHSD2, VENTXP1, REPS1,
BCL2L11, ARHGAP1, HCG9, ICMT, NEUROG3, PDHX, ITSN2, MGAT3, RHAG, LMO1, PLEKHG3, UBE4B, RHD, CFAP410, CD209, MORC3, FBXO42, GIPR, VPS13D, SPAG4, HUWE1, KDM5B, TBX2, C3orf36, GTPBP10,
NOL3, SLC6A2, GAB1, RBM6, FLJ20712, B3GALT1, CAMKV, CSPP1, SLIT1, MGAT5, GLRA1, RAB40A, SDHB, NEURL1, APEX2, TRIM10, NSD3, HLCS, YIPF6, HLA-DOA, USP2, FOXL1, RYBP, IGKV1D-8, PTGDR,
ATP2B3, BAZ2A, INSR, CEP104, NECTIN1, AVPR1A, ACAP2, TLL2, APOE, BAZ2B, TAF7L, SYT5, PBXIP1, PDE10A, FSCN2, RGR, MGAT1, ITSN1, XRCC1, LOC100272228, RBM10, GNAO1, CPNE6, ZNF839, CDK2,
FOXO4, C5AR2, TUBB7P, AKAP5, GPR85, RPL7A, ZFTRAF1, ZBTB7B, MEF2D, ADGRF1, OR7A10, JPH3, SOCS3, P2RX2, PRKCG, SLC35A2, KCNIP2, KIF3C, OR3A2, HIVEP2, TBC1D22B, AGPAT1, GFI1B, LILRA5, EPOR,
RPL22, DTX2, SLC5A4, RS1, SGCG, TLN2, FER1L4, SOX15, SLC5A2, PBRM1, MOGAT2, TP53AIP1, TLX2, SAA3P, PDX1, HNRNPR, FCER2, FLJ13224, IKZF1, TMEM94, NPFFR1, RHCE, C6orf47, RIMS2, CACNG3,
PIGQ, PISD, PHF20L1, LILRP2, ELL, WDR55, IGLV6-57, H4C7, SCN2B, EMX1, MTUS2, RYR2, HTR7P1, PRICKLE3, LOC157627, MAGIX, ADCY1, ARNT, HES2, ICAM4, CYP2A7P1, GPR6, TECTA, GJA5, KRT85,
PRMT8, CNKSR2, OPRL1, DOC2A, LARGE1, OSBPL2, CACNA1B, HR, L3MBTL1, RPS3, GPR25, NPHS2, ZCWPW1, LRRC1, BEGAIN, GLRX, WDR25, GCM1, ANKMY1, CAB39, CHRNA2, H4C4, ST6GALNAC2, NDEL1, CDKL5,
ABHD8, PLCH2, EDEM1, MTHFSD, SPICE1, ASIC3, RGS12, FRMD4A, ZBP1, SPTBN2, POU2F3, ALX3, PPP4R4, KRT75, INO80B, PART1, KCNJ4, IGSF9B, CFL1, LPCAT4, GRM5, SLC49A3, PCDHA2, DLGAP2, CIITA,
ATF5, HIF1AN, ASMTL-AS1, TPT1, TRAPPC10, CDK5R2, SLC12A3, RPS4X, LMAN2, BIN3-IT1, SMAD5-AS1, CRELD1, DCAF15, CDK7, EFR3B, ELOA2, CDC20, FURIN, MED12, SP3P, ANKS1B, EPO, SGSM3, CPVL, PCDHB6,
CDK5R1, MC1R, PRY, SOCS1, LOC399904, RBM12, HHAT, AAAS, SPTA1, ADAMTSL4, RGS14, MTHFD2, AKAP6, KRT31, ATOSB, PIWIL2, PAF1, LRRN2, LDLRAP1, RUNX1, ESR1, PBX2, ZPR1P1, PTH1R, FSTL4

Down-regulated or lower (300):
AAK1, ABI2, ABO, ACRV1, ACTN3, ADAM20, ADAM5, ADCY10, ADRA1D, ADRB3, AGFG2, AKIRIN2-AS1, AMHR2, ANAPC5, ANGEL2, AP4E1, ARHGAP28, ATG10, ATP11A, ATP6V0A2, AVL9, BAG3, BAIAP2L2, BCO1, BICRA,
BIRC5, BMP4, BMP8B, BNIP1, BRAP, C12orf43, CA5A, CACNA1G, CADM3, CAPN6, CCDC28B, CCHCR1, CCKAR, CCL16, CCZ1, CD320, CD40LG, CENPM, CEP41, CHIA, CHRNA6, CHTOP, CINP, CLCN1, CNDP2,
CNOT9, COPE, COPS6, COPS8, CORO7, CPLANE2, CPN2, CPT1A, CRCP, CRHR2, CRYGA, CRYGC, CSNK1G1, CT62, CTAGE1, CYP3A43, DCC, DDAH1, DDR1, DERA, DGKE, DHRS12, DISC1, DMC1, DNAJA3,
DOCK5, DPY19L1, DRAP1, DRICH1, DTYMK, DUX4L8, EDDM3A, EEF1B2, EFCAB6, EIF2B1, ELOVL6, EMC9, ENOPH1, EP400, EPHA5, EPPIN, ERCC8, ESS2, EXOSC2, FAM124B, FAM224A, FAM66D, FASTKD2, FBXO22, FGF8,
FH, FOXD2, GAPDH, GCN1, GCNT4, GFPT1, GNAS, GNPDA1, GP6, GRIK3, GRK4, GSN-AS1, GTSE1, GUCY1B2, H1-6, H2AC15, HAUS5, HERC4, HJURP, HRH4, HROB, HUS1, IARS2, ID2B, IFNA10,
IFNA2, IFNA21, IFNA5, IFNA6, IFNB1, IL19, INO80D, INVS, IRS4, ISG20L2, ITPK1, IVD, JMJD6, KCNAB3, KCNC3, KCNIP1, KDM4D, KIF2C, KLHL29, KRT33B, KRT38, KRTAP5-8, LAG3, LCAT, LOC100131510,
LOC100131825, LOC729799, LRCH1, LYZL6, MAP7D3, MASP1, MCM3, MCM6, MCRS1, MIA2, MPC2, MRM2, MTSS2, NAALADL1, NAGLU, NCAPH2, NCR1, NDE1, NF2, NOC4L, NPC1L1, NPHP1, NPY2R, NR2C1, NUFIP1,
NUP133, NUP188, NUP54, OCM2, ODAD2, OGFOD2, OR1D2, OR1G1, OR2J2, OR2S2, ORC5, OSGIN2, OTOR, PARD6B, PARP1, PARP11, PAX3, PCNX2, PIWIL1, POFUT1, POLR1F, POPDC2, POT1, PREX2, PRKACG,
PRPS1L1, PSG11, PSMC3IP, PSMD9, PSORS1C1, PWP1, PYCR1, PYHIN1, QTMAN, RAD51, RDH8, RFX3, RGS6, RGSL1, RHO, RNF216, RNF34, RORB, RPL27, RPL30, RPL7, RPL9, RPLP0, RPS10, RPS15A,
RPS24, RPS3A, RPS6KA6, RPS7, S100A6, SAR1A, SBNO1, SCAND2P, SCUBE3, SERPINA4, SH2D3C, SLC17A2, SLC25A30, SLC66A3, SLC9A3, SLCO5A1, SMC4, SMO, SMR3A, SOX14, SPACA1, SPAM1, SPINT3, SQSTM1, SRP72,
SSTR1, ST8SIA5, STUB1, SYNJ2, TACC3, TAS2R14, TAS2R16, TAS2R4, TAS2R7, TBCE, TBX5, TDRD1, TLX1, TMCO1, TMLHE, TNFSF11, TNFSF12, TOP3A, TRAIP, TRAV8-3, TRBC2, TRMO, TRMT9B, TRPM3, TUB,
TUBGCP3, UBASH3A, ULBP1, ULK4, USP22, USP39, UTP14A, VPS28, VPS33A, WDR76, WNT16, XPNPEP3, XRCC6, ZCCHC4, ZKSCAN5, ZMAT5, ZNF142, ZNF280B, ZNF287, ZNF335, ZNF442, ZNF507, ZNF669, ZNF770, ZNF79
